Organism: Rattus norvegicus
Source: Enrichr library Aging Perturbations from GEO
Set type: genes differentially expressed between older and younger samples
Resource: http://www.ncbi.nlm.nih.gov/geo/

Up-regulated or higher (331):
Aars1 Acaa1b Acaa2 Acadl Acly Acsm2 Actb Actg1 Ak2 Alb Aldh1a1 Aldoa Apoa1 Apoa4 Apoa5 Apom Apon Aqp8 As3mt Atf4 Atp5f1e Atp5mf Atp5pb Atp6v1d Bst2
Btf3 Btg1 Btg2 C1qa C1qb C1qbp C4bpb C9 Ccl6 Ccl9 Cd74 Cebpb Cfh Cfi Clec4f Cmpk1 Cnbp Cox7b Cp Crip2 Ctsl Ctss Cxcl1 Cyp27a1 Cyp2c22
Cyp2c7 Cyp2d2 Cyp51 Dbi Ddx5 Decr1 Dhcr24 Ebp Ech1 Edem1 Eef1a1 Eef1b2 Eef1d Eef1g Eef2 Efna1 Egr1 Ehhadh Eif3g Eif3h Eif3m Eif4a1 Eif4g2 Eif5a Enc1
Ephx1 Errfi1 Etfa Ets2 Fabp1 Fabp7 Fads1 Fads2 Fau Fcer1g Fcgr2b Fdps Fdx1 Fga Fgb Fgf21 Fgg Fgl1 Fkbp5 Fn1 Fth1 Ftl1 Gadd45a Gadd45b Gadd45g
Gapdh Gas2 Gbe1 Glud1 Gnl3 Gpnmb Gsta1 Gsta3 Gstm1 H2az1 H3f3b Hadhb Hamp Herpud1 Hmgcs1 Hmox1 Hnrnpab Hnrnpk Hp Hprt1 Hrg Hsp90aa1 Hspb1 Idi1 Ifi27
Ifi27l2a Ifitm1 Ifitm3 Igfbp1 Igfbp2 Igg-2a Igh-6 Insig1 Irf2bp2 Itih2 Itih3 Itih4 Ivns1abp Jund Klf9 Kng1 Kng2 Lbp Lgals3 LOC100360491 Cfhr2l1 LOC100361467 LOC100362049 LOC100363606 LOC100363838
Rpl37a-ps12 LOC683399 Tcim LOC686380 Lrrc58 Lurap1l Lyve1 Mapk14 Mcl1 Mfsd2a Minpp1 Morf4l2 Mrfap1 Msmo1 mt-Co1 mt-Co2 mt-Cytb mt-Nd1 Mthfd1 Mtss1 Mttp Myc Myl12a Naca Nampt
Nars1 Net1 Nherf1 Nme2 Npc2 Npm1 Nsdhl Nucleolin Nudt4 Onecut1 P4hb Nupr1 Pcbp1 Pcsk9 Pdk4 Pemt Pfn1 Pigr Polg2 Ppcs Ppia Ppp2ca Psmb2 Psmc2 Psme1
Ptges3 Ptgr1 Ptp4a1 Rack1 Ran Rarres1 Rbbp7 Rbm3 Rbp1 Retreg1 Urah RGD1564318 Rnase4 Rpl10 Rpl10a Rpl11 Rpl12 Rpl13a Rpl15 Rpl17 Rpl18 Rpl18a Rpl19 Rpl21 Rpl22
Rpl22l1 Rpl23 Rpl23a Rpl24 Rpl26 Rpl27a Rpl28 Rpl29 Rpl3 Rpl30 Rpl31 Rpl32 Rpl34 Rpl35 Rpl36a Rpl36al1 Rpl37 Rpl38 Rpl4 Rpl41 Rpl5 Rpl6 Rpl7a Rpl8 Rpl9
Rplp0 Rplp1 Rps10 Rps11 Rps12 Rps14 Rps15a Rps16 Rps17 Rps18 Rps19 Rps20 Rps21 Rps23 Rps24 Rps25 Rps26 Rps27 Rps27a Rps28 Rps29 Rps3 Rps3a Rps4x Rps5
Rps6 Rps7 Rps8 Rps9 Rpsa Sar1b Sat1 Sdc4 Sec61g Serpina11 Serpina3n Serpina7 Sgk1 Slc10a1 Slc13a5 Slc27a2 Slc27a5 Slc2a2 Slc38a2 Slc3a2 Slco2a1 Snrpel1 Spp2 Spryd7 Srsf2
Srsf4 Ssr4 Steap4 Sub1 Sult1b1 Sult2a6 Synrg Tat Tbca Tcp1 Thrsp Tm4sf4 Tm7sf2 Tmem37 Tomm20 Tpi1 Tpt1 Tuba1c Tubb2a Txn1 Txnl1 Ugdh Ugt1a7c Ugt2b34 Vapa
Vdac2 Vnn1 Xbp1 Yars1 Zfp354a Zfp36

Down-regulated or lower (269):
C8b, Ces1c, Cat, Cyp3a2, Mup4l1, Atp5pd, Acsm1, Hao1, C8g, Ahcy, Hsd11b1, Skp1, Bhmt, Igfals, Cfb, Gulo, Inmt, Mt2, Lox, Kmo, Hao2, Cyb5r3, Dhrs7, Mlc1, A1I3,
Ndrg2, Grcc10, Baat, Rarres2, Rdh16, Papss2, Gstk1, Pon3, Akr1c12, Hacl1, Cops8, Cpq, Cyp3a23-3a1, Otc, Tdo2, Dmgdh, Sult1c2a, Mro, Fetub, Aldh3a2, Lipc, Slco1b2, Igf1, Fbxo9, Glrx5,
Bhmt2, Qdpr, Orm1, Ubc, Ghr, Cyp2j3, Sdhb, Cdo1, Serpinc1, Serpinf1, Abhd14b, Gsta5, Hacd3, Bbox1, Angptl3, G0s2, Sds, Tsc22d1, Ndufb3, Cyp7a1, Sult1c3, Ndufb9, C1r, Tmem176a, Ivd,
Aldh4a1, Agmat, Selenbp1, Got1, Fahd1, Mat1a, Agxt, Hpd, Slc22a8, LOC259245, Hgd, Mug1, Pfkfb1, Mid1ip1, Ttpa, Rup2l1, Hsd3b5, Mims2, Cpb2, Rup2, Hba-a3, HBA1, Gjb1, Cers2, Cyp2c11,
Slc25a15, Adhfe1, Aldh7a1, Nipsnap1, Cyp3a9, Atp5f1c, Tmem176b, Dcaf11, Hspa8, Pdia4, Hibadh, Rida, Sardh, Hjv, UGT2B17, Cmbl, Enpp3, Sult1a1, Maob, Apoa2, Cbs, Cyp2a2, Pygl, Ftcd, Iyd,
Acadsb, Arg1, LOC100365106, Cela1, Upb1, Saa4, Spink1, Cops9, Cyp8b1, Obp3, Rgn, Pros1, Iscu, Stac3, Alas1, SLCO1A2, LOC366772, Hykk, Cyp2b2, Cd81, Smim14, Cyp2d1, Pxmp2, Proc, Dhtkd1,
Slc19a2, Fmo1, Tmt1b, Mt1a, Col3a1, Scp2, Fbp1, Gpt, Mbl2, Afm, Inhbe, Ubb, Pebp1, Nit2, Adtrp, Ctdsp2, Hsd17b11, Insig2, Gls2, Cyp2c13, Ca5a, Cps1, Pecr, Gckr, Crp,
Cyp3a18, Agmo, Xiap, Hsd17b10, Cyp4f4, Hagh, Adk, HIST1H2BH, Lrtm2, Gstz1, Bphl, Phyh, Rsrp1, Acox2, Plg, Pah, Sult1c2al1, Coxfa4, Prdx4, Prodh1, Rps2-ps42, Aldh1l1, Serpina4, Uox, Ass1,
Gpt2, Hbb-bt, Zfyve21, Cyp1a2, Aass, Itih1, Hsd17b6, Ca3, Gstm7, Pon1, Mfsd6, Gstt3, Cth, Cyp2c23, Aadat, Rpp21, Rnf181, Lyz2, Azgp1, Gstm2, Mpc1, Kynu, G6pc1, Ifgga2l1, Rcan1,
Ddt, Mdh1, Akr1c14, Cxcl11, Dpyd, Gnmt, Reep6, Hbb-b1, Serpina3m, Crot, Elovl5, Nnmt, Fmo3, Cd164, Mgst3, Acadm, Apmap, C1s, Oaz1, Tmbim6, Cyp4v3, Serpina6, Oaf, Oat, Rreb1,
Slc22a30, F12, H1f0, Cyp4a3, Ethe1, Slc38a4, Ppp1r3c, Gsta4, Xdh, Acsl1, Hal, Fh, Hspa5, LOC680367, Fah, Acot12, Cd59b, Tspan31, Rbp4

Gene list: Rat liver 12 months vs 24 months GSE11097 aging:194
Study: GSE11097
